Screen: Cell-essential genes in NCI-H520
Species: Homo sapiens
Database: BioGRID ORCS
Description: Genes with a Scaled Bayesian Factor (BF) greater than 0 were identified as fitness genes (hits) for this cell line in this CRISPR screen. The modified BAGEL analysis computed gene-level BFs by the sgRNAs by averaging them instead of summing them. A 5% FDR threshold was used.
Cells: NCI-H520 (Non-Small Cell Lung Cancer Cell Line)
Setup: Timecourse, 14 Days
Phenotype: cell proliferation
Library: Human CRISPR Library v.1.1 (CRISPRn, knockout, Cas9)
Format: Pool, negative selection
Genes scored: 17995
Analysis: BAGEL
Hit criterion: Score.1 (Bayes Factor) > 0.0
Study: Behan FM (2019), PMID 30971826

Hits (1946):
YRDC, YBX1, YARS1, UFD1, UBL5, UBE2I, UBA52, TOP2A, THOC2, TERF1, TBC1D3F, SRSF7, SRSF3, SRSF2, SRP54, SPC25, SPC24, SOX2, SNRPG, SNRPF, SNRPE, SNRPD3, SNRPD1, SNRPA1, PRELID3B,
SF3B5, SF3B3, SF3B6, SF3A3, SEH1L, SEC61A1, SARS1, RUVBL2, RPS7, RPS4X, RPS3, RPS28, RPS23, RPS21, RPS20, RPS19, RPS15A, RPS15, RPS12, RPS11, RPL7, RPL5, RPL37A, RPL36A, RPL34,
RPL32, RPL31, RPL30, RPL3, RPL27A, RPL19, RPL18A, RPL17, RPL15, RPL13, RPA3, RHEB, RGPD6, RBX1, RANGAP1, RAN, QARS1, PUF60, PSMB6, PSMB3, PSMB2, PSMA6, PSMA3, PRPF38A, PRELID1,
PPWD1, POLR2L, POLR2K, POLR2B, POLR2A, POLD1, PLK1, PHB2, PHB1, PCNA, LTO1, NPIPA5, NOP58, SNU13, NARS1, NAA50, MED6, MCM3AP, MAGOH, LSM3, LSM2, LCE1E, KIF23, KIF11, IPO13,
INTS9, IMP3, IARS1, HSPE1, HSPD1, HSPA9, HSPA8, HNRNPK, H2BC7, GTPBP4, GPN2, GINS2, GINS1, FAU, FAM86B1, ESPL1, ERH, EIF6, EIF4A3, EIF3F, EIF3D, EIF3B, EIF2B2, EIF1AX, EFTUD2,
EEF2, EEF1A1, DTL, DDX56, DARS1, CTDP1, CSE1L, CRNKL1, COPS5, COPB1, CLP1, CKAP5, CFL1, CDT1, CDK1, CDC7, CDC27, CDC23, CDC16, CCNK, BIRC5, BCL2L2-PABPN1, BANF1, AURKB, ATP6V0C,
ATP2A2, ANAPC10, ABCE1, DAD1, ATP6V0D1, TUBA1B, RPL11, MCM7, ELL, NOP56, PSMC2, CDC45, POLR2F, PSMB4, COPS6, MED11, XAB2, WDR33, POLR1F, RPL36, MYC, DYNC1I2, SUPT16H, INCENP, RNPC3,
SRSF1, RPL8, MAD2L1, SACM1L, PSMC3, PSMB1, COPB2, RBMX, TANGO6, RPL23A, UPF1, SMU1, NIP7, XRCC6, HAUS1, PSMA7, SEC13, XRN2, VMP1, GGTLC2, TUBGCP4, RRM1, GTF2E2, KARS1, PAFAH1B1,
MARS1, POLR3A, MFAP1, SNW1, RPLP1, ARIH1, RPL23, THOC5, WDHD1, CPSF3, NEDD1, WDR77, CCNA2, TUBGCP3, DHDDS, CTNNB1, RPS5, KIN, CFAP298, RPS16, RPLP2, ANAPC1, SNAP23, TMED10, KCMF1,
NUS1, PRPF19, PRKRA, TRMT112, PSMA1, LUC7L3, SART3, NEDD8, VCP, CIAO3, CENPM, EXOSC9, MIOS, PIK3CB, PSMB5, TFIP11, SF1, BCLAF1, CARS1, EIF3A, CCND1, GUK1, ATP5F1A, POLR3B, USP39,
TTC27, TICRR, PCID2, SAE1, SF3B2, H2AC14, VARS1, MED22, BCAS2, MRPS21, MDN1, TONSL, PSMA2, DBR1, CHMP2A, IGBP1, NCBP2, POLR2C, NCAPG, SNRNP25, FGFR1, YJU2, ACTL6A, ATP6V1A, NRDE2,
DHX9, RTF2, GSPT1, IPO11, POLR3F, HNRNPL, PRPF38B, HEATR1, SCAP, PLRG1, ALG2, ECD, DHX15, EIF4E, ACTR10, PMPCB, SNRPB, PSMD6, GTF2E1, LAS1L, RPL21, DHX37, UBR4, CCT6A, ERCC3,
MAK16, RBM17, RFC2, VPS28, RPS18, CCT3, RPL26, RPL12, PGAM4, PSMC4, RRN3, ORC6, H2BC3, U2AF2, MED4, GPKOW, XRN1, UXT, PDCD7, SPOUT1, LONP1, SPDL1, TCP1, HMGCS1, AARS1,
PSMA5, NUP88, NCBP1, TRNT1, ZBTB35, ARL2, MED27, EXOSC4, STX18, LSM5, AAMP, SMC4, CDK9, KAT8, LSM4, NUP214, MAT2A, DBF4, CTCF, RPP21, GTF2B, TRAPPC3, DDX49, PNN, SRP19,
PSMD2, U2AF1, TUBGCP6, BAMBI, PCBP2, PRPF4, RPSA, RCC1, DYNLRB1, WDR1, TAF6, POLR2H, PPP1R10, ZNHIT2, AFG3L2, GINS4, POLD2, ALG11, NPLOC4, RACK1, POLR2G, SS18L2, TOMM22, CDC5L, PRIM1,
WDR43, DTYMK, INTS11, SF3B1, MEPCE, FBXO42, EXOSC3, ANAPC2, MED28, PPAN, PSMD11, PLGLB2, RPP38, RBBP8, CHEK1, RNF20, NAA15, HAUS5, LSM7, FBXO5, SCFD1, SF3B4, RHOQ, AKIRIN2, LCE2A,
CENPK, COXFA4, SFPQ, TIMM23, DDX20, GRPEL1, CEP192, FAM50A, TUBG1, TRIAP1, LYRM4, NUP133, DUT, RPL7A, CDC123, UTP4, EXOSC7, PRPF8, PSMG4, DDX59, VPS25, ALG1L1P, DDX54, TRAPPC1, COPG1,
MRPL34, NSL1, COPA, CDC20, POLA2, NRF1, RAD51, HNRNPH1, AQR, EXOSC2, XRCC5, BUD23, RPS8, CDC26, USPL1, PPIL2, PRMT5, EIF3I, EIF3CL, DDB1, ALDOA, RBM25, OGT, DONSON, EIF2B4,
INTS7, PRAMEF6, WDR3, WDR70, EIF4G1, HAUS4, HAUS7, TRAPPC8, SOD2, H2AC17, PDPK1, LARS1, TARS1, PWP2, TRA2B, MCM5, RAMAC, SSU72, MLST8, SENP6, ISCU, SUPT6H, FNBP4, TRAPPC2, NAT10,
SUPT5H, CPSF2, RFC5, RRS1, RPL10A, RABGGTB, CLTC, UTP20, TSR2, EPRS1, CSNK2B, FECH, TSLIG1, SNRPD2, TNPO3, DDX47, NIFK, TP53RK, ANKLE2, WBP11, WDR82, RRM2, PSMD12, MCM2, RPL14,
PSMC6, PAK1IP1, TXNL4A, SF3A1, RPL18, RPA1, POLR2I, POLR2D, NUDT21, DYNC1H1, SNAPC3, EIF2B3, SPCS3, EIF2B5, DKC1, SDHC, CCT8, RPS9, TUT1, UPF2, TSR1, EIF1, COPS8, NUP155, EXOSC6,
PABPN1, DIMT1, IMP4, INTS2, HINFP, RSL1D1, SNRNP70, RNF113A, PPIL4, POLR1C, POP5, H3C13, ABT1, PPP4C, PDCD6IP, DHX16, FARSA, POLR2E, RPS13, SDE2, CCDC6, CHCHD4, THOC7, SRSF11, SYMPK,
PTPN23, CLNS1A, H2BC9, GMPPB, EIF5A, CDK11A, HAUS3, RRP12, BRF1, EXOC3, BAK1, SF3A2, MCM4, CENPA, RUVBL1, CENPN, GABPA, BMS1, ANAPC4, ATR, RPL4, RPS24, BUB3, CRCP, ALYREF,
RPF1, NAPA, RINT1, ZPR1, TOPBP1, TSG101, PFDN2, CLSPN, CHAF1B, DDX10, CHMP6, TOP1, WARS1, ISG20L2, HJURP, RBM14, RFC4, PSMD4, ABCF1, RPS14, DCP2, PRC1, PPP1R12A, HNRNPC, KPNB1,
PCBP1, ACTR2, POLR3K, DDOST, ACTB, MRPS10, PSMC1, NRBP1, HAUS6, MCM6, NUBP1, SNRNP27, GPS1, USP37, COPZ1, NUP160, TIMELESS, ARMC7, DHPS, SAP18, H2BC4, COPS2, NUP43, RPLP0, CDC73,
RFC3, SBDS, UBA2, LTV1, NSA2, CWC22, CCT7, RPL22, POLR1B, DNAJC17, SRBD1, PSMB7, SNUPN, WDR18, SAMM50, TOMM40, WNK1, AP2M1, BRD4, GARS1, FARSB, MED31, PSMD13, YKT6, HARS1,
TIMM9, RRP9, MTREX, KRR1, CRCT1, NUP205, POP1, PSMD3, ERCC2, GTF2A2, PHAX, UBTF, TBL3, FNTA, PLK4, TRRAP, WDR75, PRR13, METAP1, ZCCHC9, NOL6, WDR25, MMS22L, PSMD14, NKAP,
EIF3M, ICE1, UQCRFS1, SNAPC2, TINF2, SEM1, NPAT, PKMYT1, TUBGCP2, TRAPPC11, RRP7A, COPE, PMF1, CSTF3, POP7, SDAD1, PRMT1, RPA2, YY1, RPL6, RABGGTA, FAM32A, RSL24D1, BRF2, ANAPC5,
DHX8, RARS1, CENPC, ATP6V1B2, YAE1, TARDBP, UTP6, TTC1, TIMM10, ZNF335, THOC3, WEE1, CCT2, GNL3, TAF7, LCE1F, ELAC2, TPR, TMA7, THAP1, TMEM183A, SYF2, RPTOR, PMF1-BGLAP, CDK7,
RRP1, MTOR, NVL, EIF5, EIF4A1, CENPW, SSRP1, RBBP4, BRIX1, NOP14, ELOB, PELP1, SMC2, ATP6V1E1, PSMG3, GOSR2, SLU7, NDUFB10, SCD, EXOSC5, ELOC, SON, PPP1R15B, GEMIN4, LDHA,
UTP15, URI1, ENY2, RAE1, AK4, NOL7, CCT5, AHCTF1, RICTOR, RBBP6, MAX, EXOSC8, POMP, MZT1, GABPB1, THAP5, CHERP, SAP30BP, U2SURP, RPL13A, GAK, POLR3C, ATP5F1B, TSEN2, RPL35A,
USP5, TUBGCP5, ARGLU1, HYPK, ARF6, SGO1, SKIC8, CCT4, POP4, MED17, DHFR2, DDX18, NUF2, SIN3A, CUL4B, GBF1, RPL7L1, H2BC21, PAM16, NAA38, RPS6, SMNDC1, ESS2, MARS2, ATP5PB,
NXT1, RBM12, NAPG, TUBA1C, FCF1, WDR36, NUCLEOLIN, DNTTIP2, RPS2, MED9, RIOK2, PES1, WDR12, MED14, RCL1, EIF2S2, MRPS14, RPL27, EIF2S3, RAD17, ZFC3H1, SPRTN, MOB4, ALG14, KLF4,
GPN1, WDR24, HTATSF1, EEF1B2, METTL17, HDAC3, RPF2, PDCD11, NUDC, NUP50, DHX36, DDX46, XPO1, RBMX2, TRAIP, CNOT1, DDX24, ZNF830, POLRMT, POLD3, NDUFB3, CIT, RPS27A, H2BC13, ZNF622,
MIS12, RPL35, RBBP5, MASTL, CPSF1, MED21, NHP2, CINP, SEC23B, PNO1, DCTN5, NACA, H3C14, PHF5A, NOL11, UBA1, 729574, FIP1L1, EIF3G, INTS1, PSMD1, TBCB, RBMXL1, TPX2, MCM3,
H2BC15, ATP1A1, SLC25A38, ORC1, YTHDC1, NMD3, CHTF8, FCGR1BP, PSMA4, BARD1, RPS10, TRIM49D1, SNRNP35, GTF2H2C, ATP5PO, GLE1, TOP3A, OSGEP, SNRNP200, NDUFC2-KCTD14, MCRS1, KRTAP5-6, GOLGA6A, DHX38, PISD,
RNGTT, EIF3E, H2BC6, ACIN1, NUP85, MAFG, UTP18, EIF3C, PRPF6, COX17, INO80B, SETD1A, NOL9, DSCR4, PSMD7, POLA1, ATL2, NOL10, ABCB7, COX6B1, TIMMDC1, GMNN, RMP64, WDR5, FSAF1,
DIS3, NUP98, RAC1, PRPF18, UBB, ETF1, TRAPPC5, INTS6, GPN3, EIF2S1, MRPS12, SUGP1, OPA1, PNPT1, ATP5MG, PCF11, GEMIN7, COPS4, SNAPC1, ZNF407, PGAM1, RRP15, FCGR1A, CDC40, SRP68,
NUP107, INTS8, PRPF31, RTEL1, PTBP1, RABL2A, KRTAP5-10, MBTPS1, CRKL, RBM42, INO80, NOC2L, KIF14, NFE2L2, SRRT, GPHRA, GTF3A, MRPL57, POLR3E, MRPS35, RPS19BP1, MRPS2, TXN, TFB2M, TMA16,
RNMT, DDX27, POLE, URB1, GPHRB, DDX39B, KNL1, FAM25A, TBCD, CDC6, GTF2H1, TEX10, KANSL2, TAF1C, ISCA2, INTS15, NSF, NOP10, SLC25A3, PRPF3, SRRM1, TRMT5, EIF5AL1, UBAP1, TAF1,
MRPS33, LSG1, HAUS2, RNPS1, UBE2S, REST, ELP4, NDUFB9, GNL2, SRM, RPE, AFG2A, DEXI, DNAJA3, FDX2, YPEL5, CENPL, VHL, CRLS1, AFG2B, NOC4L, RPAP3, COG3, SLBP, DDX5,
PTPN11, NDUFB4, SEC16A, VCY, ERVW-1, CCNH, GTF3C2, SPCS2, GGTLC1, NAA30, ADH5, GTF2H4, CCNL1, ZNF236, IK, XAGE3, LAMTOR3, BUB1B, MRPS26, WTAP, NOP16, ATP6V1D, ATP5F1D, VRK1, MAD2L2,
NGDN, PRP4K, PPP1R7, MRTO4, ADAR, IFITM3, ZNHIT6, MRPL50, SMS, ATP5PF, MED18, KRTAP9-4, LARP1, CSTF1, CPSF6, NDC80, RPP14, SMARCB1, INTS3, CEBPZ, AURKA, PGGT1B, LIN52, RBM8A, CIAO2B,
HAUS8, CCAR1, POLR1A, KRTAP4-11, RPP40, ISCA1, FKBP1A, METTL16, LSM14A, QRSL1, GTF2F2, UQCRQ, DCTN3, SUDS3, SLC25A5, DDX6, MRPL17, TBP, NPM1, NUTF2, EWSR1, TIMM44, GEMIN5, INTS4, FBLIM1,
TAF10, LCE2B, THOC1, ACTG1, NCAPD2, BDP1, COX6A1, TPI1, ILF2, NDUFA8, MTPAP, SRF, YARS2, PPP1R2, SRSF10, MRPS28, ARCN1, ARPP19, GINS3, TAF1B, SMC1A, RBM39, ELP1, COX7B, TTC4,
EXTL3, TCOF1, MYBBP1A, GOT2, INTS5, BRD7, MTBP, NOP53, ZNG1A, DHFR, CTNNBL1, DR1, MPHOSPH10, FBL, PTTG1, WDR59, PRAC1, LSM11, AGAP6, NLE1, IDI1, RPL26L1, ZC3H13, LSM6, STRAP,
SSB, DCTN6, ATP5MGL, RTF1, MRPL39, LCE1A, SNAPC5, SEC61G, RFC1, H2AC12, TLK2, CCDC174, PDSS1, CHAF1A, RPS29, EGR2, BTAF1, CHMP4B, GLRX5, CDK6, PQBP1, RPL38, POLE2, LCE2D, LCE2C,
FRG2C, ZNG1C, MCM10, PRPF40A, H2BC11, NOL8, PTMS, MED10, STEEP1, NDUFA11, HSBP1, MRPS5, ANAPC15, UBE2NL, DDX41, CCDC86, USP10, RIOK1, HMGCR, PSMG2, UBE2V1, DNMT1, H2AC6, GTF3C1, CWF19L2,
COX4I1, GFM1, DCTN2, NUMA1, ANLN, TTI2, MRGBP, TSC22D2, RFT1, RRAGA, LAGE3, CD3D, PFDN5, TAF5, PRPF39, UTP25, USP8, RASA4, TTF1, RAD21, SRCAP, ZZZ3, SMYD5, GTF2F1, HSPA5,
SLC7A6OS, CENPE, ATP6V1G1, NUP62, UTP11, RWDD4, GEMIN6, DNLZ, HMGA1, SNAPC4, GNL3L, HSPB7, TMEM230, SMARCA5, ATP6V1C1, SRPRA, NCAPD3, EIF3J, SCAF4, SMG7, TADA2B, RNF103-CHMP3, EEF1G, POTEJ, DHX35,
DDX51, CDC37, NUFIP1, PTP4A1, POLR2M, MVK, COX5A, PROX1, ZNF705D, PPAN-P2RY11, PLAC9, MST1, CUL3, TRAPPC13, KRTAP4-2, RBM48, GFER, SLC35B1, DUXA, FAAP24, PDRG1, CYCS, ELP3, ATP5MC2, DDX23,
EBNA1BP2, RPAP1, BAP1, POLR1E, NOPCHAP1, DNAJC9, MED1, CRIPTO, ARMC10, CDK12, RALGAPA1, TIMM13, MAF, MRPL41, MRPS34, PRDM10, COX7C, SARS2, NDUFA13, ZNF207, PPP2R1A, NAA20, ACTR8, OSBP, TCERG1,
DAP3, MRPS25, KRTAP5-11, ANAPC11, NDUFS8, NDUFB8, BUD31, RPL28, INTS13, TAF5L, CDK2, AK2, CCDC12, BORA, STIL, UQCRC1, TIMCC, H2AC16, TFAM, SNRPC, ATP6V0B, CEP55, NDUFB7, NDUFA9, GABARAP,
MCTS1, BANP, SPRR1B, MCAT, DNAJC8, MTRF1L, INTS14, PAXBP1, MED30, PA2G4, RPL24, UBE2L3, NUP58, EP400, NFE2L3, ZNF593, CCNC, NDUFA6, RFPL2, AKR1B15, EIF4B, HEXIM1, PRRC2A, RPS25, CHMP3,
DGCR8, CD8B, MRPS18B, THG1L, TRPM7, ESF1, UBQLN4, RNF168, BACC1, PELO, LRR1, DRD5, ORC4, ATP5F1C, CFC1, WBP1, TUBG2, EPCAM, ATXN10, CDC42, KTI12, MRPS17, USP36, SLIRP, H2BC8,
DROSHA, RMP24, VPS18, MRPL35, EIF4H, PPP1CB, IGLON5, ATP5PD, TPRKB, RAB18, HGS, METTL3, MRPL43, DNAJA1, ATP6V1F, HSPA13, TRNAU1AP, SRSF6, XRCC3, NDUFAB1, KRTAP21-1, MED19, FAM168A, SFSWAP, GTF2A1,
SGF29, KANSL3, FIS1, INTS10, FXN, NOL12, ACTR6, NDUFS1, ARPC3, NME2, SMG1, MRPL24, SEC31A, SUCLA2, ST3GAL1, GAR1, PTPMT1, XRCC2, ZNF492, USP1, UQCRH, GNB1L, KRTAP4-8, FAM86C1P, RGPD2,
AIRIM, DDX3X, MYBL2, RPAP2, ELP2, BMF, TEFM, MICOS10, KRTAP12-4, DSCC1, KAT5, AMD1, NUP153, NDUFS7, MRPL38, CACYBP, ABHD17A, CCDC25, SRP14, OLA1, AARS2, GOLGA8M, MRPS18A, RBSN, KANSL1,
SNRPA, SMG5, PPP1R8, CUL1, KIF20A, EXOC5, BOP1, HCFC1, TIPIN, HMGB3, TELO2, RAD51D, ZNF285, GMPS, NDUFB1, UBE2C, DNAAF10, NKAIN2, H2AJ, SKA1, ACACA, ZNF574, MRPL36, TBCC, LSM12,
UBAP2L, EIF1AY, OTOP1, CTAG1B, CPAMD8, GGPS1, FAM91A1, ITGAV, AKIRIN1, PAIP1, METAP2, LGALS9, POU5F1, CKS2, FBXO11, NELFE, LRPPRC, MED20, ATP23, WAPL, CA5A, PGD, PPAT, AP3S1, GEMIN8,
UBE2D3, GEMIN2, ZMAT5, SMC3, TRIM64B, ARHGAP11A, PTMA, VOPP1, TMEM242, MFN2, AP2S1, CENATAC, DDX52, ISY1, CNOT7, H2AC18, DDX21, PREB, SUGT1, CHD4, RPL37, BTG1, HUWE1, NAA25, CELSR2,
LIMS3, DOHH, PTCD3, SVBP, KDM8, RANBP2, DMAP1, SRP9, FREY1, BTF3, SRP72, CMC1, VARS2, UBA6, DPPA3, SMARCE1, ATP5MF, ASCC3, FOXM1, ACER1, METTL14, AIFM1, PIK3CA, CIAPIN1, SHLD1,
HNRNPA1, DPH3, KCNJ12, RNF4, RLIM, IREB2, GLMN, WNT1, CD86, CDRT15, RBM22, ATP6V1H, H3-3B, PSMD8, MTIF2, KLHL42, MRPS22, RRP36, FBXW7, PPRC1, GTF3C5, DHX30, TCF7L2, H3-4, PWP1,
TTI1, RPP30, H2AZ1, MRPS24, MED8, CCDC59, SLC9B1, PTTG2, MAPKAP1, ZSCAN18, POLR1D, PDCL3, IBA57, HMGN4, DDX28, ADSL, TAF2, RSPH10B2, CYC1, SRFBP1, SART1, TIMM22, PNISR, GRWD1, CENPT,
NCAPH2, TMEM69, BTBD3, TACC3, YJU2B, FDXR, FGF1, ARPC2, MED26, LIN9, LETM1, CTU1, MPHOSPH8, LAMTOR2, SKA3, NELFB, BNIP3, URB2, SSBP1, LRRK2, C9orf78, RALBP1, OXA1L, MED12, HPCAL1,
TBCE, NBAS, SERBP1, COX11, CXXC1, TAF1A, FAR2, SCO2, SEC61B, PPP1R14B, DENR, TFAP4, GLRX, ANKHD1, PGK1, NUBP2, KCNJ3, ALG1, SHQ1, MRPS23, SMURF2, VTI1B, KLRC2, MCMBP, DHX33,
ZNF212, EIF3H, CXCL2, GLTP, VIRMA, BCCIP, TDG, MRPL37, NMNAT3, DPCD, CMPK1, PIGC, NUP93, RNASEK, TOMM20, ISY1-RAB43, SCG5, FBXW11, DCAF8L1, DLST, COX19, AP1S2, AATF, NOB1, NTAN1,
PROS1, SPRR2G, ECT2, PMPCA, CASZ1, WAC, RCC2, MT1E, CAPZB, AVPR1A, IARS2, MON2, HSD3B1, VPS13D, PPP1R11, ADSS2, MRPL9, CACTIN, KATNB1, WDR26, SPDYE1, POLR3D, SIGLEC8, SSX5, RANBP1,
PNKP, GCOM1, NDUFB2, SYT15, NAA10, ZNF141, SNAPIN, TXNL4B, BTF3L4, H2AC7, VDAC2, HEPN1, POU5F1B, SNRNP40, SBNO1, PCDHGC3, VEZF1, SFTA2, PRB1, FSBP, SLC19A2, FANCI, CDCA8, PRR7, FTSJ3,
UTP3, DEFB103B, VPS72, KRT8, ENDOG, HIGD1A, DNM1L, RFPL1, TGS1, YIPF3, UROD, HNRNPA3, SDHD, UFC1, SSX2, ZNF385A, AP1G1, SNRNP48, BNIP2, NFYA, ILF3, KAT7, LAMB4, UQCR11, GRAP,
SMIM3, SLC2A1, UQCRB, PRCC, SUMO4, EIF5B, PPIE, HEMK2, GTF2H2, CENPI, PIP5K1A, BCS1L, PDCL, DPAGT1, ZNF468, MAG, PRDX3, ARMCX6, PDCD5, KRTAP19-6, VMA22, PPA1, PKM, ANTXRL, C4orf46,
MYL12A, BUD13, FABP5, MRPS30, NHERF4, TRMT10C, INTS12, NDUFAF2, MRPS6, CCDC107, VPS36, MRPL10, MOCS3, TTC29, C16orf90, KRTAP4-6, ZNF486, HSPE1-MOB4, HNRNPA1L2, MTIF3, FIBCD1, HMGB1, VDAC1, PPIA, MS4A7,
CLASRP, ATP5MC1, CTR9, UBE2H, NUP54, LCE5A, MRE11, TTK, NCKAP5L, REM1, SINHCAF, GGNBP2, BBLN, MTO1, LYPLA1, IMMT, NFS1, CFAP20, NUDCD3, TCP11X2, INHBE, RAD51C, KIF18A, TUFM, GATB,
PPHLN1, NDUFAF4, PARL, STXBP2, CIRSR, SCARF1, LENG8, GTF3C3, METTL15, ZC3H3, HRK, CDCA5, VPS35, ANK3, CHMP1A, LIMD2, ARHGAP24, AK3, CWC25, SLC35D2, SYNCRIP, LHFPL1, EEF1AKMT3, PRG4, IST1,
CKAP4, WARS2, EFL1, BET1, SKP1, ELK1, PZP, ATAD1, ELP6, KRTAP10-9, PIN4, RPS4Y1, CCDC158, CCL13, ATRIP, MTMR4, COX6C, TMEM14B, ATP11C, SSBP3, UFL1, BLTP1, GNG5, PRRC2C, AJM1,
GNAO1, POM121, YPEL1, ZRANB2, COA3, CHMP5, TAF12, VCPIP1, POLR1G, KRTAP23-1, DOT1L, ZNF559, C1orf122, ATP6AP2, DELEC1, FKBP8, USP7, RAD9A, SRPRB, CHMP2B, AK6, ACTR3, H3C15, CCER1, CSGALNACT1,
NFRKB, SPAG5, TMEM50B, NDUFA3, ADHFE1, GPATCH1, EHMT2, SPTLC1, MTRR, EXOSC1, ALG13, AHCY, H2AC25, CHCHD3, SLC25A41, COX8A, DDX11, ATF7, NDUFB6, HSP90AA1, BTBD7, AKR1D1, NDUFS5, CCDC144A, MED7,
FES, KPNA4, PHC1, LMO7DN, ITM2B, MRPS27, NCKAP1, DMAC1, HAP1, ATP6V0D2, SLC39A10, TUBB, RMI2, GPR61, KCNC1, ARL8B, UQCRC2, PLG, PLEKHJ1, RBM19, ZCRB1
